Organism: Homo sapiens
Source: Harmonizome dataset Carcinogenome Chemical Perturbation Carcinogenicity Signatures
Set type: small molecule perturbation
Association: gene-small molecule perturbation associations by differential expression of gene following small molecule perturbation
Measurement: gene expression by L1000 assay

Increased expression (44):
- MAPKAPK5 (MAPK activated protein kinase 5)
- ST6GALNAC2 (ST6 N-acetylgalactosaminide alpha-2,6-sialyltransferase 2)
- ATP11B (ATPase phospholipid transporting 11B (putative))
- STAP2 (signal transducing adaptor family member 2)
- DCUN1D4 (defective in cullin neddylation 1 domain containing 4)
- KIF5C (kinesin family member 5C)
- ACAA1 (acetyl-CoA acyltransferase 1)
- DUSP2 (dual specificity phosphatase 2)
- FCHO1 (FCH and mu domain containing endocytic adaptor 1)
- EMSY (EMSY transcriptional repressor, BRCA2 interacting)
- PMAIP1 (phorbol-12-myristate-13-acetate-induced protein 1)
- RSF1 (remodeling and spacing factor 1)
- CLNS1A (chloride nucleotide-sensitive channel 1A)
- WRN (WRN RecQ like helicase)
- TBXA2R (thromboxane A2 receptor)
- THAP12 (THAP domain containing 12)
- RAD50 (RAD50 double strand break repair protein)
- ZNF12 (zinc finger protein 12)
- PID1 (phosphotyrosine interaction domain containing 1)
- CCN6 (cellular communication network factor 6)
- NCLN (nicalin)
- PKN1 (protein kinase N1)
- GSTZ1 (glutathione S-transferase zeta 1)
- CLCA2 (chloride channel accessory 2)
- PIBF1 (progesterone immunomodulatory binding factor 1)
- THAP4 (THAP domain containing 4)
- NARS2 (asparaginyl-tRNA synthetase 2, mitochondrial)
- RASSF9 (Ras association domain family member 9)
- YTHDF1 (YTH N6-methyladenosine RNA binding protein F1)
- ZMIZ1 (zinc finger MIZ-type containing 1)
- GTPBP6 (GTP binding protein 6)
- ECH1 (enoyl-CoA hydratase 1)
- ZBTB48 (zinc finger and BTB domain containing 48)
- HECTD4 (HECT domain E3 ubiquitin protein ligase 4)
- PRTN3 (proteinase 3)
- MARK1 (microtubule affinity regulating kinase 1)
- ACADVL (acyl-CoA dehydrogenase very long chain)
- KAT6B (lysine acetyltransferase 6B)
- AAMDC (adipogenesis associated Mth938 domain containing)
- DDX10 (DEAD-box helicase 10)
- SLC17A9 (solute carrier family 17 member 9)
- E2F8 (E2F transcription factor 8)
- RASL11B (RAS like family 11 member B)
- BCOR (BCL6 corepressor)

Decreased expression (42):
ENOPH1, PCNA, SLC35F2, RALGDS, MAP4K4, NGRN, ADRB2, DNAJB1, PFN1, DNAJC15, SASH3, RBM34, FASN, DUSP14, ATG3, RAB8A, HERC6, STMN1, RGS2, SAMSN1, TOMM20, MSN, TCEA2, GGPS1, PRKCZ,
GINS2, NOSIP, SNX5, MCM6, RPS5, CHMP1A, SAP30BP, SNX10, SNRPB2, LAPTM5, FNDC4, PSMG2, GADD45B, CAB39, NRIP1, DYNLL1, DSTN

Set: CRCGN016_MCF10A.TP53.M_24H:G08
4,4'-methylene-bis(2-chloro?aniline) 32.65 um perturbation at 24 h in MCF10A.TP53.M (Carcinogenome)
